Organism: Homo sapiens
Source: Enrichr library LINCS L1000 Chem Pert
Set type: genes differentially expressed after treatment with a drug or compound
Resource: https://clue.io/

Up-regulated or higher (30):
- HTR5A (5-hydroxytryptamine receptor 5A)
- SYNRG (synergin gamma)
- FAM234B (family with sequence similarity 234 member B)
- CAPG (capping actin protein, gelsolin like)
- OTOF (otoferlin)
- KNL1 (kinetochore scaffold 1)
- INPP5D (inositol polyphosphate-5-phosphatase D)
- CUL9 (cullin 9)
- NRG1 (neuregulin 1)
- DTX2 (deltex E3 ubiquitin ligase 2)
- CLEC7A (C-type lectin domain containing 7A)
- IER3IP1 (immediate early response 3 interacting protein 1)
- ENDOU (endonuclease, poly(U) specific)
- CYP2J2 (cytochrome P450 family 2 subfamily J member 2)
- ASMTL-AS1 (ASMTL antisense RNA 1)
- ID4 (inhibitor of DNA binding 4)
- CD40 (CD40 molecule)
- B9D2 (B9 domain containing 2)
- EIF5A (eukaryotic translation initiation factor 5A)
- PPP2R5D (protein phosphatase 2 regulatory subunit B'delta)
- B4GALT7 (beta-1,4-galactosyltransferase 7)
- CAND1 (cullin associated and neddylation dissociated 1)
- SH3BP5 (SH3 domain binding protein 5)
- ADAM10 (ADAM metallopeptidase domain 10)
- CAND2 (cullin associated and neddylation dissociated 2 (putative))
- IMPG1 (interphotoreceptor matrix proteoglycan 1)
- DKFZP434A062 (uncharacterized LOC26102)
- TBC1D1 (TBC1 domain family member 1)
- AAK1 (AP2 associated kinase 1)
- L1CAM (L1 cell adhesion molecule)

Down-regulated or lower (62):
- CHD3 (chromodomain helicase DNA binding protein 3)
- NFIL3 (nuclear factor, interleukin 3 regulated)
- LAGE3 (L antigen family member 3)
- PGGHG (protein-glucosylgalactosylhydroxylysine glucosidase)
- HADHB (hydroxyacyl-CoA dehydrogenase trifunctional multienzyme complex subunit beta)
- TOPBP1 (DNA topoisomerase II binding protein 1)
- ADGRB1 (adhesion G protein-coupled receptor B1)
- DUSP3 (dual specificity phosphatase 3)
- MYL9 (myosin light chain 9)
- CASKIN2 (CASK interacting protein 2)
- ELK4 (ETS transcription factor ELK4)
- FOLH1 (folate hydrolase 1)
- GNPAT (glyceronephosphate O-acyltransferase)
- PGRMC1 (progesterone receptor membrane component 1)
- AAK1 (AP2 associated kinase 1)
- ATP2B2 (ATPase plasma membrane Ca2+ transporting 2)
- ELAVL4 (ELAV like RNA binding protein 4)
- DECR1 (2,4-dienoyl-CoA reductase 1)
- CENPN (centromere protein N)
- HARS1 (histidyl-tRNA synthetase 1)
- DSP (desmoplakin)
- TM9SF3 (transmembrane 9 superfamily member 3)
- CNOT4 (CCR4-NOT transcription complex subunit 4)
- CDKN1A (cyclin dependent kinase inhibitor 1A)
- CALML3 (calmodulin like 3)
- ALDH3B1 (aldehyde dehydrogenase 3 family member B1)
- EGFR (epidermal growth factor receptor)
- ETAA1 (ETAA1 activator of ATR kinase)
- CLDN11 (claudin 11)
- CALCRL (calcitonin receptor like receptor)
- ATXN7L1 (ataxin 7 like 1)
- DNAH3 (dynein axonemal heavy chain 3)
- CES3 (carboxylesterase 3)
- ACTB (actin beta)
- RETREG2 (reticulophagy regulator family member 2)
- ASMT (acetylserotonin O-methyltransferase)
- CA12 (carbonic anhydrase 12)
- C14orf93 (chromosome 14 open reading frame 93)
- ANKRD36BP2 (ankyrin repeat domain 36B pseudogene 2)
- ARHGAP35 (Rho GTPase activating protein 35)
- PIP4K2B (phosphatidylinositol-5-phosphate 4-kinase type 2 beta)
- LBR (lamin B receptor)
- DNTTIP2 (deoxynucleotidyltransferase terminal interacting protein 2)
- EPRS1 (glutamyl-prolyl-tRNA synthetase 1)
- COPB2 (coat protein complex I subunit beta 2)
- FLT1 (fms related receptor tyrosine kinase 1)
- FCRL2 (Fc receptor like 2)
- CHCHD7 (coiled-coil-helix-coiled-coil-helix domain containing 7)
- LSR (lipolysis stimulated lipoprotein receptor)
- CDK4 (cyclin dependent kinase 4)
- AKAP13 (A-kinase anchoring protein 13)
- FLAD1 (flavin adenine dinucleotide synthetase 1)
- DHX9 (DExH-box helicase 9)
- ARHGAP28 (Rho GTPase activating protein 28)
- EEF1D (eukaryotic translation elongation factor 1 delta)
- SYNE2 (spectrin repeat containing nuclear envelope protein 2)
- CCL18 (C-C motif chemokine ligand 18)
- ZC2HC1C (zinc finger C2HC-type containing 1C)
- EXOC2 (exocyst complex component 2)
- CASP10 (caspase 10)
- CD7 (CD7 molecule)
- MNAT1 (MNAT1 component of CDK activating kinase)

Set: CPC007 MCF7 24H-ncgc00183255-01-10.0
